Organism: Homo sapiens
Source: BioGRID ORCS
Library: Human CRISPR Library v.1.1 (CRISPRn, knockout, Cas9)
Format: Pool, negative selection
Genes scored: 17995
Analysis: BAGEL
Hit criterion: Score.1 (Bayes Factor) > 0.0
Study: Behan FM (2019), PMID 30971826

Hits (1787):
RPL19, RPL15, RPL13, RPL12, RPL11, RPA3, RPA1, RHEB, RBMX, RBBP4, RANGAP1, RAN, PUF60, PSMB3, PSMA7, PSMA6, PSMA3, PSMA2, PRPF19, PPIA, PPAN, POP5, POLR3B, POLR2L, POLR2K,
POLR2B, POLR2A, POLD1, PLK1, PKMYT1, PFDN6, PCNA, PCID2, PCBP2, PAK1IP1, NSF, NCBP1, NAA38, MED6, MCM2, MAT2A, MAD2L1, LYRM4, LSM7, LSM3, KRAS, KIF23, KIF11, IPO13, IMP3,
IARS1, HSPE1, HSPD1, HSPA9, HMGCS1, H2BC7, H2BC3, GTPBP4, GTF2B, GPN2, GINS2, GINS1, FAU, FAM86B1, ERH, EEF1A1, ECD, DTYMK, DTL, DKC1, DHDDS, DENR, DDX54, DBR1, DARS1,
CSE1L, INTS11, CPSF3, CDC27, CCT6A, CCT4, SPOUT1, BCL2L2-PABPN1, BCL2L1, BANF1, AURKB, ATP6V0E1, ATP6V0C, ARIH1, ALG1, ALDOA, ADSL, ACTR10, ACTL6A, ABCE1, YRDC, YBX1, YARS1, XAB2, WEE1,
WDR77, WDR33, UBL5, UBE2I, UBA52, TUBG1, TRMT112, TOP3A, TOP2A, THOC2, TERF1, SSU72, SRSF3, SRSF2, SPC25, SOD1, SNUPN, SNRPG, SNRPF, SNRPE, SNRPD3, SMU1, SMC4, SF3B5, SF3B6,
SF3A3, SBDS, SARS1, RSL24D1, RRN3, RPSA, RPS8, RPS7, RPS29, RPS28, RPS21, RPS20, RPS18, RPS15, RPS14, RPS12, RPL8, RPL7A, RPL7, RPL6, RPL5, RPL37A, RPL36, RPL34, RPL32,
RPL31, RPL30, RPL3, RPL26, RPL21, RPS4X, SF1, NIFK, DHODH, RPS23, ABCB7, SPDL1, RPL18A, SLC4A7, RBX1, RGPD6, SNU13, EIF1AX, HAUS1, EEF2, LRR1, RCL1, SNRPA1, ORC6, NPEPPS,
NDUFC2-KCTD14, PPIL1, COPS5, PPWD1, PHB2, DDX39B, ARL2, RPL10A, XRCC6, LSM2, PRPF38A, SUPT6H, NAA50, RBM14, CDK7, RPS19, PSMB2, CDC7, DYNC1I2, EIF5A, UBTF, RARS1, GMPS, NOP16, DAD1,
FARSB, ERCC3, ACTR2, ACTR1A, SF3B3, TSLIG1, HNRNPK, RSL1D1, ESPL1, PHB1, PGD, EFTUD2, DCTN6, ATP6V1B2, RPF2, POLR3A, ATP6V1A, TRAPPC3, TARDBP, TONSL, NHLRC2, TCP1, POLR1F, TRAPPC8, WDR75,
SEC61A1, RIOK1, INTS9, GSPT1, HSPA8, TANGO6, MAK16, PSMG4, BMS1, NUTF2, SRBD1, SART3, PRPF31, CENPM, VPS28, CAD, NEDD1, ILF3, SAP30BP, PRMT1, NELFCD, CTCF, DDX49, VCP, UTP4,
SRP54, MARS1, SNRNP27, LSM5, KRTAP5-10, ATP6V0D1, RPL23, ISCU, CDK6, RRS1, RPLP1, CDT1, RPS11, H2BC15, BUD23, HEATR1, HAUS3, CINP, SRP19, RPS3, RPL27A, USP7, PGAM1, ELP3, RPP38,
SOD2, RRM1, NMNAT1, PLK4, NCAPG2, RPLP0, FNTB, PRIM1, POLR3K, SKIC8, WBP11, CIAO3, UTP6, MCM6, DDX5, PSMG2, XPO1, UXT, PDPK1, PSMA1, MCM7, SLC25A3, POLR2G, PAFAH1B1, NUP160,
ALG1L1P, LTO1, CNOT3, SLU7, TUBGCP4, RPS15A, PCBP1, NXT1, NOP58, RFC5, HDAC3, DNM2, TSR1, GMPPB, UFC1, SDAD1, PSMB4, ALG2, MDN1, GTF3C4, RMP64, RPAP1, NPIPA5, CFAP298, WDR18,
MAGOH, CDC23, GEMIN8, RNF20, SNAP23, VARS1, PRELID3B, DNAJC9, WDR1, GGPS1, DDX21, RBM17, ARPC4, PSMA5, LONP1, USP5, SS18L2, MCM5, CDIPT, NAA15, NARS1, CTDP1, CCNK, TTC27, CDK1,
TIMM9, SNRPB, POLR2E, GTF2E2, POLR1E, TICRR, PRPF38B, FIP1L1, PPP1R7, DDX47, RAB10, GTF2E1, KAT8, GFPT1, COPB1, SNRNP200, TP53RK, RAD51, RAD1, YJU2, TRAPPC1, PPP4C, DMAP1, RAD51C, CHEK1,
THG1L, RPA2, PRELID1, CIAO2B, UFD1, UTP11, SNRPD2, CDC42, MED11, LCE1E, ORC5, NUBP1, SMC3, COPB2, KANSL2, CRNKL1, KARS1, BRF2, H2BC13, LARS1, NCBP2, CEBPZ, METTL16, NAA20, POLR2C,
PLGLB2, TBCD, KIN, PSMC3, BIRC5, ISG20L2, CHAF1B, OGT, POLR1B, LAS1L, WDHD1, RPL17, PIK3R4, TOMM22, ZPR1, U2AF1, SKP2, CDC45, CAPZB, TSR2, ANAPC10, SRSF7, CMPK1, TBCA, SNRPD1,
RPP14, ACTB, BCAS2, CWC22, TAF1B, PPP2R2A, SKP1, PCYT1A, DUT, CCT8, DDB1, CDC37, TOPBP1, NOL9, HTATSF1, MVD, THOC5, EIF3F, COPE, FPGS, COPS6, ATP6V1C1, AARS1, FBXO5, GEMIN6,
TPI1, PSMB5, SUPT16H, DBF4, SMC6, PIK3CA, LUC7L3, IDH3A, USP39, ENY2, MCM3AP, GFUS, GNL3, NIP7, DDOST, PPP1R8, MED21, COPA, UPF2, ARCN1, SMC1A, TRNT1, IMPDH2, NUP93, TAF6,
POP1, TUBE1, RFC2, EIF2B2, NUCLEOLIN, TIMM10, TIMELESS, WDR82, GOSR2, CENPA, ATR, POLR1C, RAC1, RPL23A, HNRNPL, MED20, NAT10, SACM1L, H2AC14, PGGT1B, TIMM13, MPI, CARS1, PPA1, UBA1,
PPP1R11, CKAP5, PSMC6, EIF6, PREB, UBA5, RUVBL2, NOP10, KANSL3, HUS1, IGBP1, CHCHD4, ATP6V1E1, SPC24, PHAX, H2BC18, PAM16, NOPCHAP1, AAMP, POLR2H, EIF4A3, UTP20, NSMCE1, PDCD11, CCND1,
SDHC, SNRNP25, UTP15, PRPF4, DHX15, BUB3, POLR3F, AQR, FDX2, SUPT5H, GUK1, ZBTB35, SEC13, GTF2A2, WDR43, VIRMA, NUP155, TUT1, ACTR6, AP2M1, DNMT1, SDE2, RFC4, KIF18A, CENPN,
POLR2F, ALG11, DDX20, DHPS, F8A3, HK2, KRR1, XRCC5, AFG2A, TUBB, DHX37, TUBGCP2, SNRPB2, INTS4, NSL1, GEMIN4, ENO1, H2BC21, COX4I1, SNW1, H3C14, KPNB1, PWP2, WDR70, DHFR,
POLD3, SLC35C1, RFC3, EIF4E, PABPC1, RRP12, TXNL4B, ELL, NOL6, GINS4, INTS8, SNAPC2, U2AF2, COPS2, NOB1, LSG1, RFK, SSRP1, PPP2CA, PSMD6, RBBP5, LSM4, RNF113A, VDAC1, TSG101,
HNRNPA2B1, UMPS, SRSF1, RPS24, INTS2, TAF1C, WDR3, PRPF8, SLC35B1, XRN2, CDC5L, SFPQ, BRIX1, CSTF3, SLC7A6OS, VMA22, VPS25, CDC73, PFDN2, NCAPH2, RPP21, EIF3D, NUDT21, EIF2B3, ELP2,
CRCP, CTNNBL1, RUVBL1, TXNL4A, RNMT, DDX10, CDC123, RPL36A, COPZ1, CDC20, NOP2, THOC3, EIF2S3, RCC1, SEM1, LCE1A, EXOSC6, RPL7L1, USP37, WARS1, GART, SF3B2, PSMA4, PRAMEF6, SNAPC4,
EXOC3, HAPSTR1, SCFD1, NMD3, DNAJC11, MED31, SPCS3, MOB4, TCOF1, AFG2B, POLR1H, CDK9, PSMB7, POMP, HJURP, RPS16, RPS6, PNO1, NDOR1, SAE1, RPL13A, U2SURP, SETD1A, CENPI, TTC1,
MVK, HAUS7, PFN1, NUP85, NVL, PTTG1, CCT7, CIAO1, USP17L5, ZNHIT2, COPS8, SF3A1, PKM, PPP1CB, CCNH, FARSA, STN1, PSMD14, H2BC9, CDC16, DDX18, EIF2S1, DNAJA3, ANAPC5, MED27,
NOP14, PPIL2, SEC61G, CHORDC1, RPS9, RPS13, FKBP1A, SRP68, ATP2A2, RMI1, BAP1, GTF2H2, NSA2, IMP4, FAM50A, ANKLE2, UTP25, TFRC, ADSS2, MCMBP, MTHFD1, QARS1, NOC2L, UQCRQ, TUBA1B,
CSNK1A1, ATP6V1D, MZT1, MTREX, PPP1R12A, MCRS1, USP36, DR1, MFN2, KDSR, GARS1, NUF2, GTF3C2, ELP1, DCTN3, MTBP, MEPCE, SRCAP, RPL27, INCENP, UBE2D3, GTF3C5, TFDP1, SLC5A3, TARS1,
NUBP2, SDHB, RTEL1, CHMP6, NRBP1, SNRNP40, SMC5, GABPB1, GPS1, SNAPC3, NOL10, RACGAP1, EXOSC7, TEX10, SAP18, RPL4, PSMB6, DHX16, TUBGCP3, KCMF1, SNF8, OSGEP, ILF2, PES1, TPRKB,
NRF1, RBM25, MMS19, ELOF1, DHX9, RABGGTB, GPN1, SNRPC, YJU2B, MED30, CENPK, FCF1, KNL1, RBMXL1, EPRS1, MCTS1, YKT6, CTPS1, LIN52, KIF4A, WDR7, RPP30, TNPO3, SKA1, MPHOSPH10,
UBAP1, TUBA1C, CTNNB1, RBBP6, TOP1, RPL18, TMA16, RTTN, RRP9, EIF1AD, NHP2, GPKOW, RPL14, TAF1A, TUBGCP6, GET3, CDK11A, EIF2B4, UXS1, UQCRC1, RMP24, BYSL, EIF5, DDX51, WDR36,
EFL1, CENPW, PPIE, EIF3B, PSMD2, SMARCB1, UQCRC2, H2BC4, PYROXD1, CHERP, CDC26, ALG14, CCT2, 729574, FERMT1, PLRG1, HINFP, SAMM50, ATP6V1G1, NOC4L, BOP1, EIF3A, ZC3H8, ANAPC2, RIOK2,
YAE1, RPS5, RRM2, ANAPC4, URB2, PIK3C3, NACA, GGTLC2, SF3B4, GEMIN5, RPS10, WDR46, GTF2H2C, PDCD7, ALG13, ABT1, GNL3L, SPCS2, BCS1L, FXN, NCAPG, HSCB, MYBBP1A, ZNF407, NOL12,
ELP6, PSMG3, DNTTIP2, MED4, TELO2, LETM1, MAD2L2, INTS15, SMARCA4, POLR2D, BARD1, CDC6, PTPN11, RPE, MATR3, GNL2, H2AC16, AHCYL1, CPSF2, NLE1, UTP23, PRPF40A, ATP6V1H, POLA2, DNAAF10,
IQCB1, NUDC, CD55, SRRT, ZWINT, ELP5, NAPA, MYH9, TPX2, TTK, SF3A2, NELFB, PSME3, POLE2, PPIL4, PCF11, GAK, LSM11, NSMCE2, DPAGT1, ETF1, POLR3C, INO80, RAMAC, EXOSC2,
FNTA, ANAPC1, POTEJ, SPICE1, HNRNPH1, CENPO, NOP56, GTF2F1, PRMT5, VPS50, URI1, ELP4, THOC7, WAC, MCM4, KCTD10, DGCR8, GMDS, SBNO1, PRC1, HNRNPM, SSX2, GET1, SNAPC1, ELAC2,
MED17, H2AZ1, ATP5PB, ACTG1, SUPT4H1, H2AC17, UQCRFS1, OIP5, MED22, ELOC, PMF1-BGLAP, H2BC6, EWSR1, RPS27A, COA5, ORC4, HCFC1, TXN, RPLP2, ERCC6L, POP4, CENPE, TTF1, RBM10, AIFM1,
ARPC2, BUB1, TPT1, ZNG1C, PPP2R3C, H2AC6, EEF1B2, POT1, EXOSC4, ZNHIT1, MTOR, PSMG1, SASS6, AHCY, COPS4, NSMCE3, SMC2, ATP1A1, CAB39, TRMT5, ORC1, ATRIP, NUP133, CLNS1A, SYMPK,
DCTN5, TSLIG3B, USPL1, RAE1, RPL35, PTPN23, GRPEL1, UQCRB, ALYREF, DDX23, URB1, RTCB, TBCB, RRP7A, FNBP4, SRSF11, INTS7, NDUFAB1, H3C13, TRAPPC5, SRP9, MAX, MRPL34, VRK1, PSMD13,
NCAPH, BCCIP, UROD, DHFR2, BUD31, PSMC4, TRPM7, H2AC15, LCE1F, DONSON, RBM19, RFT1, TAF1, LIAS, UBB, ZBTB17, NCAPD3, CEP44, PSMD12, HEMK2, ACTR3, STIL, MRPS5, EIF2B5, H2BC11,
TMEM258, RPL38, CLP1, CEP295, KLF16, SF3B1, WDR12, KRTAP5-11, TINF2, EIF4A1, POP7, POLR3E, SMNDC1, POLR1A, PDRG1, NDUFB9, ISCA2, GABPA, BLM, RRP1, FAM32A, SRPRB, CTAG1B, INTS10, HNRNPU,
HNRNPC, B3GNT2, ECT2, PSMD4, RACK1, HARS1, RNGTT, PAXBP1, PISD, PNN, DDX56, METTL14, RPAP2, EEF2KMT, UTP18, SDHD, RPTOR, RAD21, PSMD3, TUFM, TIMM44, PSMB1, NDUFB3, RBM39, NUS1,
RMND1, SMARCA5, SHQ1, PNPT1, DNAJC8, MT1E, EXOSC3, GTF2F2, SRPRA, ERCC2, TAF7, ATP6V1F, NAA10, DNLZ, ZCCHC9, EXOC1, RINT1, CTDNEP1, TEN1, CCDC59, TBC1D3F, DYNC1H1, VMA12, DHX8, DDX27,
ELOB, PHGR1, EIF5AL1, GEMIN7, POLD2, PMPCA, FDPS, MCM3, AKIRIN2, CCT5, PRR13, TFIP11, NDUFC1, ATP6AP1, TAF10, TMED10, DNAJB6, IDI1, VBP1, CSNK2B, NME1-NME2, CACTIN, TAF2, ATP5F1A, MED10,
UBE2L3, NSMCE4A, CENPQ, MAGEA2, VHL, MTPAP, MYC, DDX41, CHMP5, TOE1, SGO1, EEF1G, PWP1, MED28, EIF3I, GTF3C1, LCE3D, PSMD1, WDR5, CYCS, H2AC18, TRIM49D1, SNRNP70, CENPC, CCNB1,
SPANXN2, EMC7, VCX2, ATMIN, ZNF335, MMGT1, MPHOSPH6, CFAP20, NEDD8, SRFBP1, MRPS11, RBM28, NFYC, LAGE3, BUB1B, CIAPIN1, TSEN54, DDA1, CAND1, EXOC7, NOM1, PRCC, DHX36, NAA25, TAF12,
NUP214, RBBP8, H2BC8, HAUS6, TTI2, MRPS14, HCCS, SLC25A40, RAB6A, DCTN2, AHCTF1, SHOC2, COXFA4, CEP192, PRPF6, NPLOC4, KIF14, RPS25, COX5A, MED9, MRE11, ORC3, RTF2, HGS, TRIAP1,
NAA35, DROSHA, DNAJA1, BRF1, MASTL, AIRIM, ZNG1A, DSN1, CUL3, IFNL2, SIN3A, OTOP1, NOTCH2NLA, CCDC12, POLA1, VPS35, STXBP3, PELP1, SYF2, RRP15, SLC39A10, CNOT1, TTC4, ATXN10, SENP6,
SUMO2, CDCA8, KNTC1, HSP90B1, TBL3, NGDN, NDC1, RBSN, ICE1, EXOSC8, CD46, SSX4, RPF1, EAPP, EGR2, ZCRB1, MT1H, UBA3, KANSL1, DYNC1LI1, PABPN1, GBF1, MED7, MRPL36, PTBP1,
UFM1, KRTAP9-4, RABL2A, VPS29, COQ4, POLE, MRPS21, VPS16, MRPS10, TEDC1, NAE1, YARS2, VPS72, TEDC2, THOC1, CLTC, UTP14A, ABCF1, THAP5, CCNC, CHD4, GOLGA6A, TRRAP, LSM10, ZNHIT6,
CHAF1A, WDR55, SKA2, H2AJ, EIF3C, TAF8, FBL, CDIN1, BRD8, VEZT, ADAT3, NDRG3, H3-4, ZNF431, MRPL23, GINS3, NDC80, UPK3BL1, ING3, GTF2IRD2B, EPN1, MRPL11, PYURF, ANP32B, ZRSR2,
GLMN, MSTO1, THAP1, BET1, UQCC3, INTS3, VN1R2, MRPS18C, CCP110, DNAJC17, DDX1, RBMX2, GGTLC1, ATP5MG, ATP6V0B, TNPO1, ME2, LLPH, MAP1LC3B, GTF2H1, MRPS33, PHF5A, MED14, PPP4R2, ESCO2,
COX19, SPDYE1, PPP1R35, UQCC1, KATNB1, GRB2, MIS12, SUCLA2, TIMM29, RFPL4AL1, RASA4, H2AB1, HAUS8, RAD9A, COG3, TTI1, RPAP3, RNPS1, COX7C, DYNLRB1, CIRSR, LSM6, POM121C, EIF3H, EIF2B1,
SLBP, KRTAP5-1, SRSF5, TRAPPC11, AFG3L2, TIMM22, OPA1, CLSPN, RTRAF, RPS2, TOMM20, SART1, RCOR1, PPP4R3A, MRGBP, ZNF705D, AP2S1, ERGIC2, SAMD4B, TTF2, TRAPPC2, DIS3, MRPS22, DLST, STX18,
MRPL41, UBA2, WDR73, TOMM40, PARD6B, COX6C, UBE2V1, POLR1D, SCG5, DYDC1, TM2D2, BTF3, USB1, H2BC26, RPL37, PTMS, CPSF1, HEPN1, WBP1, TGIF1, SON, POTEI, CCDC86, KRTAP4-8, PSMC1,
RPP40, PGS1, NOL8, H2AB3, INTS5, GRWD1, TKT, IFNA4, ANAPC15, MRPS31, SMG1, PFAS, SSB, MRPL16, ISYNA1, CRKL, TMA7, RGPD1, KRTAP5-7, SEC63, LAMTOR3, IARS2, MRPL20, PPP1R2, MAU2,
SGF29, SAFB, EXOC5, USP8, FAAP20, CDAN1, SLC39A7, TAF1D, XPO5, MRPS25, RPL35A, AATF, TUBGCP5, HSPE1-MOB4, CEP135, DDX6, TRAPPC13, ANLN, SNTA1, GTF3A, CYB5R4, EIF1, CEP350, LARP7, AASDHPPT,
AK2, MRPL3, SCGB1C1, CCT3, DYNC1LI2, CRCT1, CREBBP, KRTAP5-6, BNIP3, TRMT6, EIF3J, NDUFA5, TERB2, VMA21, CLASRP, C6orf89, CCDC77, ATP5PD, DHX38, TFAM, MRPL39, SLC9B1, YEATS4, TTC19, RWDD4,
HIGD2A, TIPRL, MMS22L, MIS18BP1, CYC1, COIL, YWHAZ, RRP36, HAUS4, RBM22, PIK3R1, DSCR4, EIF3G, FAM91A1, TCF7L2, ISY1, NOP9, RHOQ, PGBD3, EIF3E, ANAPC11, KLF5, NDUFA13, XRCC3, CRIPTO,
STAG2, FAM133B, ZNHIT3, XRCC2, RNASEK, TBC1D31, FUT4, HSP90AA1, DNM1L, TSEN34, FSAF1, UVRAG, PSG6, PCM1, ZNF285, FAAP24, MRPL48, NKAP, NELFA, MIX23, ANKRD11, BCLAF1, NUCB2, E2F3, M1AP,
VCY, NDUFA11, BORA, LGALS9, BNIP1, RPS6KA3, PFDN1, ESS2, CCAR1, PTPA, CFL1, CNEP1R1, AMD1, SCD, ACIN1, DDX11, TAX1BP1, HAUS5, PPCDC, DCPS, ACLY, RMI2, QRSL1, SLC25A51, SSX5,
CNOT2, PARD3, ASCC3, PAPOLA, RAB1A, NCOR1, MRPS18A, TMEM242, POLR2I, NIT2, NPM1, SURF6, WNK1, SVBP, EXOSC5, NRDE2, BRCA1, COMMD3, NDUFS7, CMTR2, INO80B, ATP5MGL, EMC2, DPH3, CTC1,
SPRTN, RPL22, ZNF593, RARS2, NUMA1, ARF4, COX20, NDUFAF1, NUP205, RNPC3, IMMT, ASH2L, SYS1, ARFRP1, URM1, ATP5PO, ZNF830, MRPS35, MRPL33, MDM2, CEP290, RAET1L, RFC1, MTERF3, WDR25,
EIF3CL, PPP3CB, MRPL50, PDSS1, H2AC12, MRPL18, ICE2, MROH9, DPF2, UGT1A8, DYNLL1, NEK1, IL9R, LTV1, PRKRIP1, TRIM37, ATP5F1C, BCL2L12, ARNT, ARHGEF7, HBS1L, TAF6L, NPAT, CDK12, YTHDC1,
MTRF1, RBM8A, TUT7, POU5F1, NUP88, BUD13, TUBG2, DDX59, AKR1B15, CHMP2A, PAF1, GATB, FRG2C, HSPA5, H4C14, BMI1, USP10, JTB, MSL1, ISCA1, GOT2, XAGE3, RPL24, ZNF492, COCH,
DPY19L1, ZNF236, MRPL37, TAAR1, SETD5, OLA1, PIGH, NDUFB4, ZMAT5, ATIC, DHX35, VCF2, ELAVL1, MRPS2, RSPH9, UBE2NL, BRAP, ATP5F1D, DHX33, PRADC1, SRF, HSFY1, KRTAP4-11, MRPL57, PIGL,
RNF8, MEIG1, ZNF468, SARS2, POLR2M, MRPS17, SUPV3L1, MIA2, NUFIP1, ETFRF1, IFNL3, TGS1, NOP53, NOL7, SRRM1, CAP1, RAB35, UBE2C, CRIPT, HIKESHI, INTS13, MRPS12, DUXA, ARID4B, SMARCC1,
WDR48, COQ2, IK, KAT2A, SKAP2, TRIM48, RPL36AL, HYDIN, DDX17, WTAP, SUDS3, METTL17, MRPL43, DDX46, TEFM, SMS, LGALS9C, IL6ST, ZNF141, TRMT10C, YAP1, MTFMT, 9142, INTS1, SEPHS1,
YWHAE, YIPF5, CTBP2, NDUFB5, LIMS3, GMNN, MRPS28, YY1, SMARCE1, RBM43, RAB11A, EVI2A, PNISR, LCE5A, ARGLU1, NOC3L, GAGE12H, CTAGE9, PLG, NCK1, TFB2M, SCARF1, PSMD7, SPRR2G, DIMT1,
NHLRC3, CHMP3, ESF1, PGK1, WDR83, ANKRD18A, KRTAP5-8, SRSF6, KDM8, PCNP, EFR3A, POMZP3

Screen: Cell-essential genes in AGS
Genes with a Scaled Bayesian Factor (BF) greater than 0 were identified as fitness genes (hits) for this cell line in this CRISPR screen. The modified BAGEL analysis computed gene-level BFs by the sgRNAs by averaging them instead of summing them. A 5% FDR threshold was used.
Cells: AGS (Gastric Adenocarcinoma Cell Line)
Setup: Timecourse, 14 Days
Phenotype: cell proliferation
